Gene set: BRD-K95574976
Species: Homo sapiens
Database: Harmonizome dataset LINCS L1000 CMAP Chemical Perturbation Consensus Signatures
Set type: small molecule perturbation
Association: gene-small molecule associations by differential expression of gene following small molecule perturbation
Measurement: gene expression by L1000 assay

Increased expression (253):
SLC16A6, PTPRK, TSN, ARIH2, MAN2B1, NME1, DDX18, SH2D4A, PTPN18, F12, MARCKS, FGF4, BUB3, IL13RA1, HLA-DRB6, DUSP4, SFMBT1, NETO2, BDNF, MID1, HNRNPH1, PCLO, ZBTB24, CEP112, SIRT7,
ELMO3, PPM1F, CDC7, ARHGAP29, H2BC5, ASB13, UBA5, RPL13P5, NEK4, PPFIBP2, RAI14, ARHGEF12, MSN, MMACHC, WWC1, ZNF395, ANXA2, GNG12, ABCC8, ZGPAT, ARSJ, ANKEF1, GGA2, DDAH1, TBCD,
FAT1, SOCS6, CDCP1, NPAS2, SPRED2, STC2, ERI2, RPS11, C10orf88, PRELID3B, CBFB, TEAD1, MET, IKZF2, TMEM51, TLR3, SYNJ2BP, NUDT15, ANKLE2, CRLF2, RPSA, PUM2, WDR45B, IL17RB, FAM168A,
ZNF112, EPHB4, NMT2, PNPO, CNTN1, GPX1, ALDH3B2, CACNA1D, NEDD4L, PIP, SPATA20, STARD7, NR2C2, REPIN1, ZC3H7A, PTPRG, USP12P1, ACADSB, CRIM1, GSTT2, FUBP3, ELK3, CYP2U1, GPD2, ZNF302,
RAB11FIP5, LIN7C, DDX19A, FGFR2, PPARGC1A, RFNG, NR2F1, FPGT, SLC16A2, ZP2, RABEP1, NECTIN3, BAG5, FASTKD1, UFM1, QSER1, KCTD3, TTC31, MCM3AP, MYBL1, SEPTIN10, DDX3X, JAG2, PCGF2, GALNT7,
DLG3, PLK2, BMPR1B, SMUG1, NAP1L4, RANBP17, NLGN1, ABCA3, NPC1L1, ARSL, ABLIM3, ECM1, PHKA1, GTPBP3, PRKD3, MMP27, TPD52, EEA1, TMEM177, PTPN4, ZNF45, SCRN3, ERCC3, TUBA1B, SLCO1B3,
NHLRC2, PRR15L, CIAO3, ETNK2, RBM8A, REST, RPH3AL, NPY6RP, SDC1, MICAL1, HBB, MTUS1, CDK6, ZNF180, NEIL1, MTIF2, TELO2, POPDC3, RAP1GAP2, PRM1, ENTR1, DENR, FAM114A1, SWAP70, SOX9,
IMMT, AZGP1, CCND1, SORCS3, MUC7, NPTX1, RPL32, FJX1, GTF2F2, ZNF580, WNT16, HGS, RASSF8, HTRA1, CPB1, SEC14L1P1, HNRNPA2B1, DNAJC22, TBC1D8, TRAPPC12, LPP, ZNF195, ANAPC2, ZNF23, FAM86C1P,
COA3, KRT15, FAM193B, PRPSAP1, CREBL2, DDIT3, PLAAT1, PBLD, PCMTD2, HMGCS2, THAP10, EEF1A1, PSME3, CDKN2C, MBTPS2, RAB8A, RBM28, RNFT2, IKBKB, ZEB1, CPA4, AGFG2, ARHGEF10, HOPX, DUS1L,
TFCP2L1, RMND5B, RAB17, FAM76A, ZSCAN32, C2CD3, ABCB7, NSMCE4A, HLA-DPA1, KCTD9, PARN, PPEF1, P3H4, INSIG2, IPPK, IRX4, CATSPERZ, ITPR2, SUPV3L1, PIN4, SRRT, GPR39, POGLUT1, ETAA1, CCDC7,
EWSR1, UQCC1, FANCL

Decreased expression (228):
KIT, IL4R, RPL30, SEM1, RPL9, MANF, PRKCB, RPS13, ADAMTS7, KCNC2, PDE1B, FBLN2, BPHL, HAPLN2, RPLP0, EVX1, ICAM4, FH, FFAR3, PSTPIP1, HAND2, DPT, EMILIN1, PITPNM1, PLTP,
RPS27, RHAG, GPX7, OSBPL9, ITM2A, TNFAIP6, CAB39, SLC28A3, NAB2, TREML2, GLO1, MON1B, SOX2, CDC37L1, ERP44, PRDX6, ST3GAL2, GJC2, GCA, DRC11, MORN1, MFGE8, GCK, MFAP4, MYL7,
MYL2, RAB33A, HADHA, ADRB3, SELENOW, RPS14, CORO1A, DDOST, ICAM5, ATF7IP2, EPN1, GJA4, MRTFA, SLC18A2, CR1, GDAP1L1, PRUNE1, ST18, ARID3A, NSG1, TNNC1, TRPM4, NFKBIL1, LALBA, IFNW1,
RNF122, SEMA7A, RPS15, MS4A2, LIM2, ELL, PLCH2, MYL3, PIP5K1B, RNF13, CASS4, GRIK5, MPI, H2BC13, SNAP29, DDR1, TAL1, PGR, NKX2-2, CRLF1, PLA2G2A, GATA1, ZNF165, ACTN2, PLCXD1,
MYOZ1, TPM3, PDZD7, TPPP, CYP46A1, TCAP, HBZ, TIMM17B, GPX3, MVD, ULK1, LDB3, IL21R, HGFAC, ADA, AGPAT4, F11R, JUN, CBFA2T3, GRK1, CPA3, RPS3, RPL28, SLC9A3, GAD2,
FEZ1, HIC2, DIO3, S100P, NHLH1, SLN, ST14, CYTH3, MED20, UBE2L6, FMOD, SSR4, RAB4B, GRAP, HOXD10, HLA-B, CA3, MUC2, IL16, ACTA1, NOX5, RIMS3, MYH7, PRKCG, PDPN,
PKIA, CDKN2D, TXNIP, IGF2R, TRMT9B, PPP1R16B, GRAP2, NT5M, GYPE, BARX1, SOX17, PNMA3, MATN3, LAMC2, PDIA4, ZNF106, MYOM1, PSD, SPATA2, CDO1, RAC2, BTN2A3P, MEF2D, FOLR2, NAP1L3,
CSF3, GBX1, ELAVL3, BMP5, ATP6V1E1, P2RX1, SLC35A1, CRELD1, ZNF467, CYP11B2, TRAK2, MBOAT2, TMEM59L, RPS19, MGAT3, SH3GL3, CCT4, MSC, CEBPE, CHRNA3, GP1BB, NPR1, FBN1, KDM7A, PPP2R5D,
PLN, RPLP2, HOXD11, AGPAT1, LDAH, DAPK1, CNNM2, CSRP3, KHDC4, P2RY14, BCL11B, BTK, HSPB7, HBQ1, ADRA2A, MYO1D, GPR162, CELA2B, CRABP1, DLK1, MYBPH, PDIA3, TNFRSF17, SPTLC1, EDA,
TNNC2, TNFRSF13B, HSP90AB1
